Organism: Homo sapiens
Source: Harmonizome dataset NIBR DRUG-seq U2OS MoA Box Gene Expression Profiles
Set type: drug perturbation
Association: gene-drug perturbation associations by differential expression of gene following drug perturbation
Measurement: gene expression by RNA-seq

Increased expression (1):
- TMEM258 (transmembrane protein 258)

Decreased expression (1):
TMX2

Gene list: CB-40-DA30_1uM
Dose=1uM, (5-Chloro-6-((6-methylpyridin-3-yl)amino)pyridin-3-yl)-((2R)-2-ethylpiperidin-1-yl)methanone, mgluR5 Antagonists targeting GRM5 (Novartis, 23725699)
Link: https://pubchem.ncbi.nlm.nih.gov/compound/23725699
